# CPC005 A375 24H-eugenol-10.0

Organism: Homo sapiens
Source: Enrichr library LINCS L1000 Chem Pert
Set type: genes differentially expressed after treatment with a drug or compound
Resource: https://clue.io/

Up-regulated or higher (41):
LMAN2L, CD4, COL10A1, ZNF132, RREB1, RPL18, CD3G, DYRK1B, PRNP, FRMPD1, TMPRSS5, EXOG, CES1, COCH, ASGR2, SOX11, NPEPL1, TDRD3, IKBKB, CEP97, PTPN22, ALDOC, CNOT4, ACTB, ATN1,
ECPAS, PKLR, ACE2, BRCA2, HBB, TCF12, ATP2A3, NUP93, CNPY3, REEP4, DBP, RPA1, HAX1, DNAJC6, APOC4, FBLN2

Down-regulated or lower (43):
ABHD2, ABHD5, ACOX1, ADD3, ADRB3, ADSL, AGL, ALDH3A2, AOAH, AP3S2, AREG, ATP5PD, ATXN2L, AURKA, BAX, BBIP1, C6orf62, CA3, CDK1, CDT1, CENPC, CLDN7, DCTN5, DNASE2, DNPH1,
DOCK6, DPY19L2P2, DRD1, EHD1, EML3, FAM135A, GM2A, HUNK, IDUA, KLHDC8A, KNOP1, LEPR, PGM5, PTPN21, PTPRC, RRN3, SMC4, VGLL4
